# Allyl Alcohol-32 mg/kg in Saline-Rat-Liver-5d

Organism: Rattus norvegicus
Source: Enrichr library DrugMatrix
Set type: genes differentially expressed in rat or human cells and tissues after a compound
Resource: https://ntp.niehs.nih.gov/drugmatrix/

Up-regulated or higher (324):
A2m, Abcb11, Acaa1b, Acaa2, Acadl, Acads, Acox1, Acsl1, Acsl3, Acsl4, Acsm2, Adamtsl4, Adh1c, Afg3l2, Auh, Agxt2, Akr1a1, Akr1d1, Akr7a3, Alad, Alas1, Alb, Aldh3a2, Aldh6a1, Anapc5,
Anxa1, Anxa5, Aox1, Apoa1, Apoa2, Apoe, Arf5, Arhgef19, Asgr2, Atp5f1a, Atp5f1d, Atp5mc2, Atp5pb, Banf1, Bsg, C1qb, C1qbp, C1qc, C2, C4bpa, C4bpb, C9, Ca3, Calm2, Calm3,
Carhsp1, Ccdc80, Cd63, Cdc42, Cdh1, Cdkn2c, Ces1c, CES5, Cfl1, Cideb, Clic2, Clu, Cnp, Col4a1, Col6a1, Col6a3, Comt, Copa, Copb2, Copz1, Copz2, Cox5a, Cox7a2l, Cp, Cr1l,
Cstb, Ctsc, Ctsd, Cyb5a, Cyp17a1, Cyp2c22, Cyp2c6, Cyp2e1, Cyp3a18, Cyp51, Cyp7a1, Dapk1, Dars1, Dcn, Dctpp1, Ddc, Decr1, Dhdds, Dhrs1, Dlat, Dnpep, Dpp4, Ebp, Ebpl, Eci3,
Ehhadh, Emc3, Epcam, Ephx1, Ephx2, Esd, Faap24, Fabp1, Fabp7, Fads1, Fads2, Fah, Fcgrt, Fdft1, Fgb, Fkbp1a, Flna, Fmo5, Fth1, Gabarap, Gamt, Gclm, Gda, Gdi2, Gk,
Glod5, Golga7, Gpnmb, Grhpr, Grn, Gsta2, Gstm1, Gsta3, Gstp1, Gstt1, Gstt3, Hadhb, Hmga2, Hmgcr, Hmgcs1, Hmgn1, Hnrnpk, Hp, Hpn, Hprt1, Hsd17b2, Ibsp, Isyna1, Itih4, Itm2c, Kank1,
Katnbl1, Kcna2, Kdelr1, Lamtor2, Lcat, Lcn2, Lgals3, Lgals3bp, Lhpp, LOC120101643, LOC302085, Lrpprc, Lyve1, Lyz2, Manf, Maob, Mdh2, Me1, Mfge8, Mgat3, Mgmt, Mif, Mpst, Mrfap1, Mrpl17,
Mrps12, Msmo1, Mtarc1, Mtarc2, Mvd, Mvk, Myadm, Myh9, Ncln, Ndufa3, Nedd4, Nedd8, Nipsnap1, Nipsnap3a, Nlgn2, Nme2, Nme3, Npc2, Nptxr, Nr0b2, Nsdhl, Nupr1, Orm1, Osbpl9, P4hb,
Pabir1, Papss1, Pbld1, Pcolce, Pdia3, Pdlim1, Pemt, Perp, Pgam1, Pigr, Pklr, Plg, Plin3, Pold4, Popdc2, Ppm1a, Ppp2r1b, Prdx1, Prdx2, Prdx4, Prkra, Psat1, Psmb10, Psmb4, Psmb9,
Psmc5, Psmd2, Psme1, Psme2, Ptgis, Ptgr1, Rack1, Reep6, RGD1309362, RGD1561181, RGD1564906, RGD1565157, Rhoc, Rnase4, Rnh1, Rpl10, Rpl10a, Rpl12, Rpl23, Rpl29, Rpl39, Rps10, Rps19, Rps3a, Rps8,
S100a4, Sars1, Scarb1, Sdcbp, Sec11a, Selenbp1, Sephs2, Serp1, Serpina10, Serpina7, Sert1, Shfl, Sigmar1, Slc10a1, Slc22a1, Slc25a3, Slc27a2, Slpi, Smad5, Smpd1, Smpdl3a, Snrpel1, Snw1, Sod1, Sparc,
Spcs3, Spp1, Sptbn1, Srrm2, Ssr2, Stap2, Stmn1, Stt3b, Swi5, Tagln2, Taldo1, Tcea3, Tceal9, Tent2, Tgm2, Thnsl2, Tmed10, Tmed9, Tmem14c, Tmem53, Tnf, Tnfrsf9, Tnfsf12, Tprg1l, Tpt1,
Trappc13, Trappc6a, Tubb4b, Tubb5, Txn1, Tyrobp, Ubqln1, Ugdh, UGT1A6, Ugt2b15, Upb1, Uqcrc2, Vdac2, Vdac3, Vim, Vkorc1, Vps51, Wfdc2, Wsb2, Xylb, Yipf1, Ywhah, Zfp36l1

Down-regulated or lower (276):
Dnase1l3, Zfand6, Cyp2f4, Sult2a1, Avpr1a, Prodh2, Tmed7, Araf, Rab17, Crot, Pgrmc1, Mcee, Serpina3n, Isca2, Cpq, Cox7b, Polg2, Ndufb8, Stmp1, Alas2, Rps6, Txndc15, Bola1, Fahd1, Ube2l6,
Scp2, Slc38a4, Osgin1, Acly, Serpina3m, Atp1b1, Ier2, Pck1, Rab5if, Fcna, Gnmt, Cisd1, Slc39a8, Kctd6, Wbp1l, Smagp, Gpat4, Gcgr, Hsd17b6, F10, Pfdn5, Crym, Naxd, Mgst1, Sqor,
Rdh16, Oas1k, Adra2b, Psmb3, Apcs, Gck, Ftcd, Sar1b, Rps20, Ugp2, Hsd3b7, Hacl1, Tacr1, Ttc1, Btg2, Phb2, Abhd2, Sdhb, Dnajb9, Otc, Acadvl, Pkdcc, Slc38a3, Uqcc2, Rarres2,
Selenop, Rpp14, Ndufb11, Papss2, Timm8a1, Rnls, Ccdc126, Clk4, Dpys, Apoc1, Clpx, Mgat4b, Txnip, Uqcrh, Cyp2a2, Rpl6, Mrps35, Glul, Hsbp1, Rps17, Rbp1, Prph, Ethe1, Gbe1, Adhfe1,
Cmbl, Cela1, Cops9, Crem, Nit2, Smim14, Prodh1, Map2k5, Hspa8, Selenow, Fbp1, C1qa, Nubp1, Akr1c14, Eif5, Psma5, Fos, Tmem97, Serpina11, Amacr, Amfr, C3, Ccl5, Adtrp, Gucy1b2,
Msrb1, Hao2, Khk, Etfb, Mrps33, Hrg, Nr1h4, SULT1C1, Junb, Wbp2, Pnp, Dgat2, Ivd, Insig2, Sult1e1, Adi1, Tst, Mrpl9, St3gal6, Mtch2, Fasn, Rbis, Slc22a18, Atp5mc1, Eef1b2,
Dcaf4, Azgp1, Litaf, Ltap1, Pttg1ip, Pgap6, Pah, Ppif, Fmo3, G0s2, Ndufb10, Pon1, Kmo, Lipc, Atp5mf, Pdia5, C18h18orf32, Ppa1, Kynu, Selenof, Plpp3, Il1rap, RGD1565889, Tmem150a, Pmvk,
Rpl32, Hal, Tbca, Os9, Enpp2, Tmt1a, Sdc2, Cmpk1, Psma6, Tsku, Rida, Usp7, Enpp1, Bckdhb, Spp2, HSD3B, Cdh17, Tcp1, Gckr, Ube2b, Sumo3, Rcbtb2, Acy1, Fetub, Aspg,
Shmt2, Itih3, Depp1, Cdo1, Cd74, Retsat, Baat, Fbxo9, Cbs, Hspe1, Rps11, Clp1, Cd302, Dcxr, Atf3, Proc, Urah, Tmem205, Vegfa, Igfbp3, RT1-Da, Ccl6, Tat, Nlrp6, Nrep,
Hibadh, Fbxw5, Cyp2c11, Acadm, Socs2, Mfsd2a, Cdc50a, Sypl1, Slc46a1, Uox, Ppp1r3c, Agt, G6pc1, Herpud1, Creg1, Pxmp2, Tsc22d1, Atp6v0b, Sds, As3mt, Abat, Gjb1, Tm4sf4, Gc, Timm10,
Apoa5, Ahcy, Mat1a, Slco2b1, Rcl1, Stac3, Babam2, Tuba1b, Bag3, Bkgd, Serping1, Serpind1, Acta2, Gadd45a, Gls2, Psmg1, Cavin3, Vtn, Slc6a13, Ndufa5, Slc7a9, Gys2, Lmbrd1, Grpel1, Ang,
Tmem256
